# CPC006 HEPG2 6H-BRD-K12184916-0.63

Organism: Homo sapiens
Source: Enrichr library LINCS L1000 Chem Pert
Set type: genes differentially expressed after treatment with a drug or compound
Resource: https://clue.io/

Up-regulated or higher (42):
- ANGEL2 (angel homolog 2)
- ARHGAP33 (Rho GTPase activating protein 33)
- BABAM2 (BRISC and BRCA1 A complex member 2)
- BPESC1 (blepharophimosis, epicanthus inversus and ptosis candidate 1)
- CACNB1 (calcium voltage-gated channel auxiliary subunit beta 1)
- CAPN1 (calpain 1)
- CARMIL1 (capping protein regulator and myosin 1 linker 1)
- CDC42BPA (CDC42 binding protein kinase alpha)
- CHRNG (cholinergic receptor nicotinic gamma subunit)
- COQ8A (coenzyme Q8A)
- CREB1 (cAMP responsive element binding protein 1)
- CYP2A6 (cytochrome P450 family 2 subfamily A member 6)
- CYP2A7 (cytochrome P450 family 2 subfamily A member 7)
- DBH (dopamine beta-hydroxylase)
- DEFB1 (defensin beta 1)
- DIAPH1 (diaphanous related formin 1)
- DKK3 (dickkopf Wnt signaling pathway inhibitor 3)
- EBP (EBP cholestenol delta-isomerase)
- EDEM1 (ER degradation enhancing alpha-mannosidase like protein 1)
- EPS8 (EGFR pathway substrate 8, signaling adaptor)
- FAM149B1 (family with sequence similarity 149 member B1)
- H2BC8 (H2B clustered histone 8)
- HBB (hemoglobin subunit beta)
- HCRT (hypocretin neuropeptide precursor)
- HEMK1 (HemK methyltransferase 1, mitochondrial release factors N(5)-glutamine)
- HGD (homogentisate 1,2-dioxygenase)
- IGFBP1 (insulin like growth factor binding protein 1)
- ITGB3 (integrin subunit beta 3)
- JPT2 (Jupiter microtubule associated homolog 2)
- KAT2B (lysine acetyltransferase 2B)
- KIF5C (kinesin family member 5C)
- LINC00472 (long independently transcribed non-coding RNA 472)
- MAPKBP1 (mitogen-activated protein kinase binding protein 1)
- MVB12B (multivesicular body subunit 12B)
- NPBWR2 (neuropeptides B and W receptor 2)
- PMP22 (peripheral myelin protein 22)
- PMPCA (peptidase, mitochondrial processing subunit alpha)
- PNLIPRP2 (pancreatic lipase related protein 2 (gene/pseudogene))
- RARB (retinoic acid receptor beta)
- REEP5 (receptor accessory protein 5)
- SLC5A6 (solute carrier family 5 member 6)
- SMNDC1 (survival motor neuron domain containing 1)

Down-regulated or lower (51):
- ATP6V1D (ATPase H+ transporting V1 subunit D)
- RB1 (RB transcriptional corepressor 1)
- ELSPBP1 (epididymal sperm binding protein 1)
- ELP1 (elongator acetyltransferase complex subunit 1)
- APMAP (adipocyte plasma membrane associated protein)
- ARHGAP28 (Rho GTPase activating protein 28)
- NAXD (NAD(P)HX dehydratase)
- ALDH6A1 (aldehyde dehydrogenase 6 family member A1)
- AKAP9 (A-kinase anchoring protein 9)
- TIMM9 (translocase of inner mitochondrial membrane 9)
- ADH5 (alcohol dehydrogenase 5 (class III), chi polypeptide)
- DTNB (dystrobrevin beta)
- ABCB6 (ATP binding cassette subfamily B member 6 (LAN blood group))
- ABCC6 (ATP binding cassette subfamily C member 6)
- GPR153 (G protein-coupled receptor 153)
- TMT1A (thiol methyltransferase 1A)
- MTMR8 (myotubularin related protein 8)
- ITCH (itchy E3 ubiquitin protein ligase)
- CCND3 (cyclin D3)
- BZW1 (basic leucine zipper and W2 domains 1)
- SLC26A1 (solute carrier family 26 member 1)
- NR0B2 (nuclear receptor subfamily 0 group B member 2)
- CIZ1 (CDKN1A interacting zinc finger protein 1)
- ULK2 (unc-51 like autophagy activating kinase 2)
- CASP1 (caspase 1)
- CREB3L1 (cAMP responsive element binding protein 3 like 1)
- CLDN3 (claudin 3)
- HLTF (helicase like transcription factor)
- LAMB4 (laminin subunit beta 4)
- GNAT1 (G protein subunit alpha transducin 1)
- DSG2 (desmoglein 2)
- OPRM1 (opioid receptor mu 1)
- CDC14B (cell division cycle 14B)
- NR3C1 (nuclear receptor subfamily 3 group C member 1)
- NALF2 (NALCN channel auxiliary factor 2)
- GINS3 (GINS complex subunit 3)
- ENPP1 (ectonucleotide pyrophosphatase/phosphodiesterase 1)
- FRS3 (fibroblast growth factor receptor substrate 3)
- RFX1 (regulatory factor X1)
- ETF1 (eukaryotic translation termination factor 1)
- BATF (basic leucine zipper ATF-like transcription factor)
- CLTA (clathrin light chain A)
- CA12 (carbonic anhydrase 12)
- TRAM2 (translocation associated membrane protein 2)
- HUNK (hormonally up-regulated Neu-associated kinase)
- ERG28 (ergosterol biosynthesis 28 homolog)
- NR0B1 (nuclear receptor subfamily 0 group B member 1)
- ITIH4 (inter-alpha-trypsin inhibitor heavy chain 4)
- WASHC3 (WASH complex subunit 3)
- AQP9 (aquaporin 9)
- ITGA2B (integrin subunit alpha 2b)
